Organism: Homo sapiens
Source: Enrichr library LINCS L1000 Chem Pert
Set type: genes differentially expressed after treatment with a drug or compound
Resource: https://clue.io/

Up-regulated or higher (120):
ABCA5, ABLIM1, ABO, ACKR4, AGK, AK2, AMDHD2, ANGPTL2, ANKRD10, ANXA11, AP2S1, APOE, APOO, AQP1, ARG2, ARIH2, ATAD3A, ATP11A, ATP2C1, ATPAF2, BAG4, BAP1, BIRC5, BMP15, C11orf71,
CA14, CACNG4, CACNG5, CALU, CBX3, CCDC59, CCL25, CCR9, CD47, CD59, CDC20, CDC42BPA, CDC6, CDK11A, CDK5RAP3, CENPF, CENPS, CEP85, CERS4, CHD8, CHRNA5, CIAO3, CLDN7, COA1, CPT1A,
CTRL, CYP2A7, CYP4A11, DCP1A, DDIT4, DDX28, DUSP5, DYRK1B, EGF, EIF2AK1, EIF4EBP1, ELAC2, ELF5, FAM13A, FBXL12, FGF5, FLAD1, FRY, G3BP1, GABRB3, GAPVD1, GLIPR1, GNAL, GNPDA1, GOLGA2,
GUF1, GULP1, GZMA, HMX1, HNF4G, HOMER2, HS2ST1, HSPB1, HTR5A, ITGB3BP, ITPR1, JPT2, KBTBD2, LPCAT4, LYRM9, MAP2K5, MPC2, MYOZ2, NABP1, NALF2, NOX4, NPM1, NR1H2, PAN2, PCK2,
PHKB, PPP6R1, PRCP, PWP1, REG1CP, RNF167, SEC13, SH3BP5, SLC35A1, SORBS3, SYK, TBC1D31, TCF12, TIMP2, UBQLN2, XPNPEP2, XYLB, ZBTB35, ZMIZ1, ZNF862

Down-regulated or lower (142):
ABHD2 ABHD5 ACAD8 ACSL5 ADAM17 ADCY1 ADCY9 ADD3 ADRA1A AKAP13 AKT1 AKTIP ALDH3B1 ALDH6A1 AMOT AMZ2 ANKRD12 APOA1 APOE ARFGEF1 ARMCX6 ASAH1 ATF7IP ATP5F1C ATP8B2
BBIP1 BLNK BLOC1S1 BMAL1 BNC2 C2orf68 C6orf120 CAPZA1 CASKIN2 CD81 CD86 CD8A CD8B CDKN2D CENPN CEP135 CEP97 CFAP410 CHD5 CLN3 CLOCK COCH COL10A1 COL16A1 COPB2
COX7A2 CPNE6 CRB1 CRTC3 CRY2 CRYBB1 CTRB2 DBH DCTN5 DLG4 DSP DTL DUSP26 DYNC1LI2 EGFR EP300 ERGIC3 ETAA1 FAM135A FAM50A FLAD1 FRMPD4 GFPT1 GNG5 GNL3L
GPR161 GPRASP3 GRID2 H2BC8 HAVCR1 HESX1 HMGN5 HSPH1 IGFBP6 IGHM IL16 INAVA IQGAP1 ITSN1 KANSL1L KRT12 KRT8P12 MELK METTL4 NAV2 NEU2 NPHS2 NR0B1 NR0B2 NRIP3
OXCT1 PLXNA1 PMAIP1 POLR1HASP PRR16 PTPRC PUF60 RAB11FIP2 RPL18 RPL31 RREB1 SHC1 SIKE1 SLC22A1 SLC38A6 SLC38A7 SLC3A2 SPINK2 SRC SSTR3 SYNRG TEAD3 TFAP2A TMEM258 VCAN
ZNF783 ZNF787 ZNF79 ZNF839 ZNHIT1 ZNHIT2 ZNHIT3 ZNHIT6 ZP2 ZPBP ZRSR2 ZSCAN12 ZSCAN16 ZSCAN18 ZSWIM1 ZYX ZZEF1

Gene list: CPC006 HCC515 24H-teniposide-1.25
